Organism: Homo sapiens
Source: Enrichr library LINCS L1000 Chem Pert
Set type: genes differentially expressed after treatment with a drug or compound
Resource: https://clue.io/

Up-regulated or higher (98):
ABCA1, AK2, AKAP13, ANKRA2, ANKRD12, APMAP, ARHGAP11A, ASAP2, ATG3, ATP2B1, ATP2B3, CACNB1, CASKIN2, CD40, CD81, CDC14B, CEP68, CHD5, CLN3, CLU, CNOT7, COIL, COL10A1, CR2, DNM1L,
DPY19L4, EIF2B3, ENPP1, ENSA, ENTREP3, EP300, ETF1, FAM234B, FERMT2, GAR1, GGCX, GM2A, GRIK1, HDC, HEY1, HLA-DRA, HSPG2, HTR1B, HTR5A, HTT, HYMAI, IBTK, ICE1, ID3, ID4,
IDH3G, IFNW1, IFT81, IGFBP1, IL17RC, IL6ST, INHBE, KBTBD2, KCNA3, KCNJ12, KLHL9, L1CAM, LDOC1, LHFPL6, MCFD2, MIA2, MOG, MVB12B, NABP1, NFIB, NMT1, NOLC1, NPAS1, NPAS2, NPR2,
NPRL3, NRXN2, NTRK2, OGT, P2RY13, POU4F2, PTK2B, RASA1, RBKS, RBMXL2, RENBP, RTN3, SLC66A2, STUM, SYNRG, TAF6, TJAP1, TM4SF1, TMEM161A, TMEM230, ZWILCH, ZXDB, ZXDC

Down-regulated or lower (72):
ADAM28, ADGRB3, AK2, ANG, ANXA5, AP3S2, ARL6IP4, ARMC9, ASIC2, ASXL2, ATP2B2, ATP2B4, ATP6V1C1, BABAM2, CA4, CALM1, CCDC33, CCDC40, CCDC81, CCL5, CD207, CENPM, CEP83, CLN5, CNOT8,
COG7, COLGALT2, CSH1, CTTN, CYP39A1, DCPS, DEPDC5, DHRS2, DKC1, DMAC2, DNAH3, DOK4, EDNRB, EHMT1, ELAVL4, ELOC, ETHE1, FEZ2, FOXD2, FXR1, GATA3, GCNT3, GDI2, GGA1, GOSR2,
GRTP1, GUCY1B1, GUCY1B2, ILK, IVNS1ABP, KDELR2, KLF3-AS1, LDLR, NIPSNAP1, PPIL2, PRB1, PRDM16, RECK, SATB1, SCRN1, TLN1, TNFRSF4, TP53BP1, ZNF132, ZNF821, ZNF83, ZNF862

Gene list: CPC006 SW480 6H-menadione-10.0
